Set: CPC004 PC3 24H-simvastatin-10.0
Species: Homo sapiens
Database: Enrichr library LINCS L1000 Chem Pert
Set type: genes differentially expressed after treatment with a drug or compound
Resource: https://clue.io/

Up-regulated or higher (89):
- OGT (O-linked N-acetylglucosamine (GlcNAc) transferase)
- GRIK1 (glutamate ionotropic receptor kainate type subunit 1)
- C5 (complement C5)
- KCNN1 (potassium calcium-activated channel subfamily N member 1)
- EPOR (erythropoietin receptor)
- MVB12B (multivesicular body subunit 12B)
- DUSP22 (dual specificity phosphatase 22)
- ALDH1L1 (aldehyde dehydrogenase 1 family member L1)
- BCR (BCR activator of RhoGEF and GTPase)
- OXA1L (OXA1L mitochondrial inner membrane insertase)
- HDGFL3 (HDGF like 3)
- CEP76 (centrosomal protein 76)
- BET1 (Bet1 golgi vesicular membrane trafficking protein)
- FBXO11 (F-box protein 11)
- EZH1 (enhancer of zeste 1 polycomb repressive complex 2 subunit)
- HSD17B11 (hydroxysteroid 17-beta dehydrogenase 11)
- PRKAG2 (protein kinase AMP-activated non-catalytic subunit gamma 2)
- FOXRED2 (FAD dependent oxidoreductase domain containing 2)
- HNRNPH2 (heterogeneous nuclear ribonucleoprotein H2)
- HAVCR1 (hepatitis A virus cellular receptor 1)
- NQO2 (N-ribosyldihydronicotinamide:quinone dehydrogenase 2)
- DCAF10 (DDB1 and CUL4 associated factor 10)
- ASCL1 (achaete-scute family bHLH transcription factor 1)
- LINC03124 (long independently transcribed non-coding RNA 3124)
- CDHR1 (cadherin related family member 1)
- CCND1 (cyclin D1)
- RRP1B (ribosomal RNA processing 1B)
- VAV3 (vav guanine nucleotide exchange factor 3)
- CAPN10 (calpain 10)
- ENTREP3 (endosomal transmembrane epsin interactor 3)
- CLN5 (CLN5 lysosomal BMP synthase)
- CPD (carboxypeptidase D)
- CRY2 (cryptochrome circadian regulator 2)
- HOMER2 (homer scaffold protein 2)
- ASMT (acetylserotonin O-methyltransferase)
- IGFBP1 (insulin like growth factor binding protein 1)
- AKR1C2 (aldo-keto reductase family 1 member C2)
- UNC93B1 (unc-93B1 regulator of TLR signaling)
- CDH3 (cadherin 3)
- ASPN (asporin)
- CASP10 (caspase 10)
- PAX4 (paired box 4)
- CAPN6 (calpain 6)
- TRIM13 (tripartite motif containing 13)
- CRTC3 (CREB regulated transcription coactivator 3)
- DNMT3L (DNA methyltransferase 3 like)
- SLC27A3 (solute carrier family 27 member 3)
- CCL25 (C-C motif chemokine ligand 25)
- AK2 (adenylate kinase 2)
- CD4 (CD4 molecule)
- DTNA (dystrobrevin alpha)
- EI24 (EI24 autophagy associated transmembrane protein)
- ITGB1 (integrin subunit beta 1)
- COPS7A (COP9 signalosome subunit 7A)
- ITGAV (integrin subunit alpha V)
- PPARG (peroxisome proliferator activated receptor gamma)
- PWP1 (PWP1 homolog, endonuclein)
- SDHAF3 (succinate dehydrogenase complex assembly factor 3)
- ADH5 (alcohol dehydrogenase 5 (class III), chi polypeptide)
- UBE2C (ubiquitin conjugating enzyme E2 C)
- C2CD5 (C2 calcium dependent domain containing 5)
- GPER1 (G protein-coupled estrogen receptor 1)
- CBLL1 (Cbl proto-oncogene like 1)
- CAPN9 (calpain 9)
- CFAP68 (cilia and flagella associated protein 68)
- BLK (BLK proto-oncogene, Src family tyrosine kinase)
- NOSIP (nitric oxide synthase interacting protein)
- ILK (integrin linked kinase)
- RSU1 (Ras suppressor protein 1)
- ETV2 (ETS variant transcription factor 2)
- APOE (apolipoprotein E)
- GTSE1 (G2 and S-phase expressed 1)
- PLEKHH3 (pleckstrin homology, MyTH4 and FERM domain containing H3)
- DNAH9 (dynein axonemal heavy chain 9)
- ADSL (adenylosuccinate lyase)
- DOCK6 (dedicator of cytokinesis 6)
- SMARCA4 (SWI/SNF related BAF chromatin remodeling complex subunit ATPase 4)
- APEH (acylaminoacyl-peptide hydrolase)
- AP2S1 (adaptor related protein complex 2 subunit sigma 1)
- KIF5C (kinesin family member 5C)
- UTP25 (UTP25 small subunit processome component)
- DMRT1 (doublesex and mab-3 related transcription factor 1)
- DHX9 (DExH-box helicase 9)
- PPP1R14B (protein phosphatase 1 regulatory inhibitor subunit 14B)
- PLCE1 (phospholipase C epsilon 1)
- MNAT1 (MNAT1 component of CDK activating kinase)
- RETREG2 (reticulophagy regulator family member 2)
- ASRGL1 (asparaginase and isoaspartyl peptidase 1)
- NVL (nuclear VCP like)

Down-regulated or lower (60):
ADGRB1 ADRB1 AGER ALOX12 ALOX12B ANKHD1 ANKLE2 APOC4 APP ARFIP1 ARL1 ASGR2 ATG4B BMP15 BRCA2 C6orf62 C7 CCNF CDC14A CDC16 CHRNA4 CLDN11 COX5B CPNE6 CPOX
CRK CTTN DDX27 DPY19L2P2 DR1 EED FOLH1 GABPB1 GABRG2 GNAS GPX7 GRAMD4 GUCY1A2 H2AC4 H2AC6 HLA-DMA HMGCS1 IKBKE KNOP1 LINC01565 LPGAT1 NR2E3 NR3C1 NRAS PTPRC
PVALB PVR RMC1 RPL39L SMNDC1 STAT5B TBX19 TNIP1 TRIM2 UBE3B
